Organism: Homo sapiens
Source: Enrichr library L1000 Kinase and GPCR Perturbations
Set type: genes differentially expressed after knockdown, knockout, mutation or overexpression of the named gene
Resource: https://clue.io/

Up-regulated or higher (300):
AAGAB, AARS1, ABCC5, ABI2, ACOX3, ADAM22, ADAMTS1, ADCY9, ADRB1, ALDOC, ANGEL2, ANKEF1, ANKS1A, ANXA11, ANXA2P3, APOC2, ARFGAP3, ARHGAP29, ARHGEF26, ARL15, ASTE1, ATG16L1, ATP11A, ATP2B3, ATXN7L1,
ATXN7L3B, AVPR2, BEGAIN, BIRC7, BLK, BNIP3L, BRAF, BRINP2, BZW2, C1orf116, CA5BP1, CACNA2D3, CACNG4, CACTIN, CALML4, CAMK1G, CAMK4, CASC3, CAST, CATSPERG, CBLL1, CBX6, CCDC177, CCDC181, CCDC22,
CCPG1, CD244, CD80, CDC14A, CDH7, CFAP45, CFAP46, CHRNA5, CHRNA6, CIDEA, CIDEB, CLN6, CLOCK, CLPX, CMKLR2, CNKSR2, CNOT1, CNR1, CREM, CST8, CYRIB, DCAF4, DCHS2, DDX46, DHCR7,
DHX29, DHX32, DLG3, DNAH7, DNAI4, DNPH1, DRC11, DRC3, DRC4, DRD2, DTX3, DUSP21, EFHC1, EFNA5, EMID1, ENY2, EPB41L4A, EPCIP, EPS15L1, ERCC5, ESRRG, FAM106A, FAM86B1, FARS2, FFAR2,
FKBP14, FLRT1, FOLH1, FRAS1, FSTL4, GABRB2, GAD2, GATAD2A, GMFG, GNA14, GNAQ, GORASP2, GOSR2, H4C7, HAUS4, HIGD1B, HLA-F-AS1, HOXA5, HOXD10, HR44, HRH1, HSPA12A, HTR1E, IFNA21, IFT122,
IKBKE, INSR, INTS3, IQSEC1, JPH3, KANSL3, KCNIP1, KCNQ3, KIF25-AS1, KIF3B, KLHDC3, KLHL22, KTN1, LAMP5, LAP3, LENEP, LINC03124, LOC100287483, LOC100506469, LOC100507164, LRP2BP, LRRC37A3, LRRC37BP1, LRRC59, LSM7,
MAGEB2, MBTPS1, MBTPS2, MC3R, METTL9, MMP20, MMP27, MPDZ, MRAS, MVB12B, MXRA5, MYC, MYEF2, MYO16, MYO7A, MYO7B, MYOM2, NCBP2, NCOR1, NDUFAF3, NEURL1, NFE2L2, NNAT, NOC4L, NPHP4,
NR2E1, NSUN7, NTN1, OCRL, ODC1, OPRM1, OR11A1, OR12D3, OR2C1, ORC5, P2RX6, PAMR1, PAX8, PAXBP1, PCDHGA8, PDE10A, PDE6B, PDHX, PDK3, PDX1, PDZRN3, PELO, PER1, PEX11A, PHYHIP,
PI4KA, PKIG, POM121L2, POU3F2, PPIA, PPP1R1A, PRDM16, PRKAG2, PSMC3IP, PSME4, PTPA, PYGO1, RAB11FIP3, RAB13, RAB14, RAD51B, RASGRP3, RBKS, RC3H2, REG1A, RGS12, RPL7, RWDD2A, RXFP3, SCARB1,
SCNM1, SETX, SH3PXD2A, SLC12A3, SLC13A3, SLC16A2, SLC31A1, SLC35F2, SLC4A1AP, SLC6A6, SMARCA4, SMG6, SNORA21, SPATA1, SPON2, SPRR3, SRD5A3, SS18L1, STAT5A, STK39, STXBP1, SYNGR4, SYT13, TAF4, TBC1D22A,
TBP, TCFL5, TEKT2, THOC2, TIAM1, TIAM2, TMBIM6, TMEM59L, TMSB15A, TNFAIP2, TNR, TOGARAM1, TPBG, TPM4, TPSD1, TRAPPC11, TRAPPC2L, TRIO, TRMU, TRPC4, TRPC5, TRPC7, TSC22D3, TSNAXIP1, TTC1,
UBA52, UBE2D2, UGP2, UMOD, USP1, VPREB3, VPS50, WDR25, WDR73, WDR77, ZFHX3, ZFP2, ZFP37, ZMYND10, ZNF248, ZNF287, ZNF324B, ZNF335, ZNF415, ZNF451, ZNF473, ZNF528, ZNF629, ZNF672, ZSCAN12

Down-regulated or lower (300):
MORN1, SLC19A4P, SLC6A11, CSN1S1, GPR45, MTMR10, OR2J3, WDR33, CDK7, ANKRD2, NTN3, GATM, CUX2, STAP2, INSRR, MYCT1, MRM1, LSG1, ESPN, MBD3, SLC16A8, SIGLEC8, CSNK1G1, HBEGF, SELE,
MTSS2, KLRC4, CASQ1, ATP1B4, CPNE7, PSME2, HDAC5, RGS17, CELF3, POMC, IQSEC2, VILL, ZBTB7C, ABCB6, FBXW10B, RIPPLY3, DIAPH3, MYOZ2, MIA2, ANAPC1, DUSP3, MYBPC3, LORICRIN, XAB2, FAM182A,
APBB2, TRIM46, EXD3, FGL1, ALDOAP2, ACOXL, TMEM238L, SOX30, CTNNBIP1, LILRA3, GABRG3, RHO, PSMD7, PDCD1LG2, RPL34, TAS2R7, PTPN21, SNCG, HOXC13, IGLL1, ITGB1, H6PD, MRPS15, BRF1, DNAJC13,
UBC, ZER1, RAX, RNF123, UPK1A, PSMD2, CTRB2, SLC25A30, PIDD1, SLC37A1, SERPINB7, SGCB, PATJ, TFAM, DCAKD, MAST2, ANKRD36BP2, CD40LG, TWF2, HACL2, TMEM70, FCN2, NAGLU, FZD5, NAG18,
MORC1, CDC25A, LDHAL6B, ZNF426, OAS2, H4C6, AGAP2, TONSL, ACSL6, ZNF234, TFIP11, MPPED1, TRIM17, A1CF, PPP1R2, HNRNPH2, AVP, MOB4, WAC, SLC26A6, MAG, RPP25, IFNA8, RNF220, GLIPR1,
RRAS2, ADM2, ARFIP2, ACTN3, NCAPH2, CCDC144A, PHLDA1, PSMC2, TAP2, EHMT1, DNAH2, GAPDH, CFAP68, EREG, POM121, ZNF385D, DUSP12, LTN1, ZNF574, EFNA2, FOXP3, TLL1, GNPDA1, LOC220077, TESPA1,
APOL3, ZNF263, SLIT1, LOC399491, LAMB4, ABT1, C13ORF41, ANKLE2, EIF2AK2, EFNB1, C8orf44, ZDHHC11, BOK, UBAP2L, CCDC88C, KPLCE, ANKRD40CL, CACNA1E, KAT8, APOL2, HTR7, BBC3, BNIP3, TAF2, VPS35L,
AMELY, KRT8P12, KIAA0930, ZNF674, GLP1R, FAM90A1, FGF5, PSME1, MYH1, RPS6KA1, ZPR1P1, MAFF, CCN6, MTRF1L, TRPA1, PES1, CYP2R1, TMEM50A, PTPRO, NPHP1, TUBA3C, SLC45A2, IGLV4-60, RXRB, LOC100130354,
TIGD6, ZBTB18, IRF1, GPR50, CGRRF1, DKFZP434C153, CDH20, TM4SF5, NABP1, UTF1, DSC1, RPLP1, BTBD8, CYLC1, SLC35B1, NCLN, APOA4, ALG12, DEDD, JPT2, YIF1B, HDGFL3, ZNF550, THNSL1, IL2,
NRDE2, PLK3, FBXO21, ENTPD2, PLEKHM2, FOXE3, OR1F2P, TNFSF11, ZNF281, CES1P1, TIA1, QRICH1, WBP11, DVL3, SHH, PDIA2, RBM7, APOL1, DUOX1, LCE2B, DELEC1, JAK3, MAPK6, RAD23A, GPS1,
TBC1D8, PAQR5, RHCE, RAB9BP1, PBOV1, TMEM156, PSMB6, WASHC5, ACAP2, SULT2B1, TM2D3, PPEF2, SIRT4, QTMAN, CFAP410, NPY2R, ZNF197, TTC27, SPAM1, MAST1, LRRC61, SCN4A, SLC10A1, CD5L, RTEL1,
SLC25A31, ECD, ROM1, CEACAM1, MBL2, ZNF219, ADRB3, KCNV2, YARS2, AKR1C1, H2BC17, SYNGR1, FRMD4B, TEDAR, CYLC2, CACNA1A, MFN2, LINC00837, RANBP3, SYCE1L, SMG8, CNGB1, GRIK4, TACR1, LOC100505960

Set: GPR82 knockdown 96h MCF7
